# nterferon-α_human_keratinocyte_GDS4601_ligand:176

Organism: Homo sapiens
Source: Enrichr library Ligand Perturbations from GEO
Set type: genes differentially expressed after treatment with a ligand
Resource: http://www.ncbi.nlm.nih.gov/geo/

Up-regulated or higher (397):
ABHD3 ACE2 ACOT2 ADAMTS1 ADAMTSL4 ADAR ADCY4 ADGRG2 ADIRF ALDH1A1 ALOX15B AMIGO2 AMY1A ANKRD36B AP5B1 APOBEC3B APOL1 ARL14 ASPN ATP12A AZGP1 B2M BATF2 BBS12 BPGM
BST2 BTBD16 BTN3A1 BTN3A2 BTN3A3 C1orf226 C1orf74 C1R C1S C3 CAMK2N1 CAVIN3 CCDC191 CCDC24 CCDC80 CCDC9B CCK CCL5 CCN1 CCNA1 CD68 CDC42EP5 CDSN CEP19 CFAP300
CFB CHST2 CIMAP3 CLCA4 CLDN7 CLEC2B CLIP2 CLTRN CMPK2 CMTR1 CORO6 CPEB1 CREBRF CTSK CTSO CXCL1 CXCL11 CXCL9 CYBRD1 CYP1A1 CYP2J2 CYP4F3 CYSRT1 CYYR1 DDX60
DDX60L DEFB4A DHX58 DKK1 DNER DTX3L DUSP4 DZIP1 ECM1 EFCAB7 EID2B EIF2AK2 EMP3 ENC1 EPS8 EPSTI1 ERAP2 ETV7 EVA1A FAM169A FAM27C FAM87A FBXL2 FBXO16 FBXO32
FBXO6 FOLR3 FST FUZ FXYD5 GAPDHP62 GAST GIMAP2 GOLGA8H GPC4 GPX1 GRAMD1C GRAMD2A GRAMD2B H2AC11 H2AC18 H2AC7 H2AC8 H2BC10 H2BC21 H2BC4 H2BC5 H2BC6 H2BC8 H3C10
H4C15 HCG4 HCP5 HELZ2 HERC2P9 HERC5 HES4 HEXIM2 HLA-A HLA-B HLA-C HLA-DMA HLA-E HLA-F HLA-G HLA-J HPS5 HSD17B11 HSD17B2 HSPB2 ICAM3 IFI16 IFI27 IFI35 IFI44
IFI44L IFI6 IFIH1 IFIT1 IFIT2 IFIT3 IFIT5 IFITM1 IFITM2 IFITM3 IFNK IGFBP4 IGFBP6 IGFL1 IL15 IL1R2 INHBA IRF2 IRF7 ISG15 ISG20 KBTBD6 KCTD4 KIAA0040 KLHDC7B
KRT31 KRTAP2-3 L3MBTL3 LAMP3 LAP3 LBH LCE2B LCN2 LEMD1 LGALS1 LGALS3BP LINC00113 LINC00520 LINC00537 LINC00881 LINC01002 LNCAROD LOC100130938 LOC100131564 LOC100133583 LOC100134445 LOC100310756 LOC100505971 LOC100506831 LOC100506918
LOC100506979 LOC100507025 LOC100507153 LOC100507307 LOC100509359 LOC101927027 LOC101927204 LOC102606465 LOC114224 LOC284219 LOC286272 LOC727820 LOC729218 LY6D LY6E LY96 LYN MAP9 MDK MEIS3P1 MFSD2B MIR181A2HG MITF MLKL MMP10
MOV10 MST1R MUCL1 MX1 MX2 NCEH1 NLRC5 NMI NQO1 NR2F2 NT5E NUDT6 NWD2 OAS1 OAS2 OAS3 OASL OLFML3 PAQR6 PARP12 PARP14 PARP9 PDZK1 PGBD5 PHF11
PHYHIP PI3 PILRB PINLYP PKIB PLAAT2 PLAAT4 PLAC8 PLEKHA4 PLPP2 PLSCR1 PLSCR4 PMS2P9 PNPT1 PPM1K PPP1R14A PSG2 PSG3 PSG4 PSG5 PSG6 PSG7 PSG9 PSMB8 PSMB8-AS1
PSMB9 PSME1 PSME2 PSORS1C2 PTGS2 PTPRR QPCT QPRT RAC2 RARRES1 RBM43 RETREG1 RGCC RICTOR RIGI RNASE7 RNF213 RPL3L RSAD2 RSRP1 RTP4 RUSC1-AS1 S100A4 S100P SAA2
SAMD9 SAMD9L SAMHD1 SCAMP1-AS1 SCAND3 SCARA3 SCG5 SCO2 SERPING1 SERPINI1 SESTD1 SFR1 SGCE SH2B3 SHFL SHISA5 SIRPB2 SLC15A3 SLC23A1 SLC2A12 SLC2A3 SLC6A14 SLFN12 SLURP1 SMA4
SOX9 SP100 SP110 SPAG4 SPATA20 SPHK1 SPINK6 SPINK7 SPRR2B SPRY2 SRPX ST6GALNAC5 STAT1 STEAP1B SUGCT SYNC SYNE4 SYT14 SYTL2 TAP1 TAPBPL TCEAL7 TCN1 TDRD7 TENT5A
THEMIS2 TIMP1 TIMP2 TLR1 TLR3 TMEM116 TMEM139 TMEM140 TMEM200A TMPRSS4 TNFSF10 TNFSF13B TNFSF9 TP53I3 TPRG1 TRANK1 TREX1 TRIM14 TRIM21 TRIM22 TRIM38 TRIM5 TRIM56 TRIM69 TSPAN1
TTYH1 TXNIP TYMP UBA7 UBE2L6 USP18 VEGFC VEZF1 VHRT WFDC12 XAF1 XDH ZBTB25 ZBTB39 ZC3H6 ZFYVE26 ZNF195 ZNF204P ZNF488 ZNF83 ZNFX1 ZSCAN4

Down-regulated or lower (203):
ABCD3, ACO1, ACTBP9, ADAP2, AKR1B10, ANLN, ASNS, ASS1, AURKA, BICD2, BIRC5, BLMH, BNIPL, BUB1B, C6orf132, CA9, CALB2, CAMK1D, CASP14, CBS, CCDC3, CCNA2, CCNB1, CD248, CD36,
CDC20, CDCA2, CDCA3, CDCA8, CDHR1, CDK1, CDKN2A-AS1, CDKN3, CEMP1, CENPA, CENPF, CENPW, CEP55, CERK, CHAC1, CHP2, CIDEA, CKAP2L, CLN8, CNTN1, COXFA4L2, CPVL, CSRP2, CTH, CYFIP2,
DANCR, DDIT4, DEPDC1, DLGAP5, DNAJB6, DPP3, DSC2, DSG1, EDN2, EEF1B2, EGLN3, EIF4B, EIF4EBP1, ENDOU, ENO1, EP300-AS1, FANCG, FBXO5, FIBIN, FOXM1, GDF1, GDPD2, GEM, GJB2, GJB6,
GK, GLB1L2, GNG3, GPR15LG, GPR78, GPT2, GRHL1, H19, HADH, HJURP, HMMR, HOMER2, IFFO2, IGFBP2, IGFBP3, IL33, IL33R, IMPA2, KIF14, KIF18B, KIF20A, KIF2C, KIF4A, KLK6, KRT2,
LCN15, LINC00673, LINC01094, LMNB1, LOC100131262, LOC100288507, LOC100505497, LOC100505937, LOC100506171, LOC100506585, LOC100506730, LOC100507620, LOC100509635, LOC101926996, LOC286149, LOC338620, LRBA, LY6G6F, MAD2L1, MAFB, MAPK13, MGMT, MIR210HG, MKI67, MPP7,
MTHFD2, NCAPG2, NCAPH, NDC80, NDRG1, NEBL-AS1, NEFM, NEK2, NEURL1B, NIBAN1, NUF2, NUSAP1, OR7A17, P2RY2, PABPC4, PBK, PCDHA10, PCK2, PDK1, PHGDH, PIMREG, PRC1, PSAT1, RASSF10, RBM3,
RCAN1, RPLP0P6, RPS23, RPTN, RRM1, RRM2, RUMY4, S100A1, SACK1C, SACK1D, SETP4, SGO2, SH3PXD2A, SHANK1, SHCBP1, SHMT2, SKA1, SLC1A4, SLC2A1, SLC3A2, SLC7A11, SLC7A5, SMPD3, SND1, SNHG9,
SPAG5, SPC25, SPRR4, SRD5A1, STC2, STIP1, TACC3, TCF19, TFCP2L1, THBD, THBS2, TK1, TMEM165, TOP2A, TP53AIP1, TPX2, TRIB3, TRIP13, TTK, UBE2C, UPP1, VLDLR, VLDLR-AS1, ZBED3, ZFAND1,
ZNF185, ZNF295-AS1, ZWINT

Study: GDS4601
